# CC-15-HU70_0.01uM

Organism: Homo sapiens
Source: Harmonizome dataset NIBR DRUG-seq U2OS MoA Box Gene Expression Profiles
Set type: drug perturbation
Association: gene-drug perturbation associations by differential expression of gene following drug perturbation
Measurement: gene expression by RNA-seq

Dose=0.01uM, {3-(3-Bromo-phenyl)-2-[(furan-2-carbonyl)-amino]-acryloylamino}-acetic acid, ADAM12 gene inhibitor targeting ADAM12 (Novartis, 2270052)

Increased expression (47):
- PPDPF (pancreatic progenitor cell differentiation and proliferation factor)
- LGALS1 (galectin 1)
- RPS5 (ribosomal protein S5)
- RPL18A (ribosomal protein L18a)
- TMEM258 (transmembrane protein 258)
- NDUFB7 (NADH:ubiquinone oxidoreductase subunit B7)
- RPL28 (ribosomal protein L28)
- UBC (ubiquitin C)
- NDUFB11 (NADH:ubiquinone oxidoreductase subunit B11)
- RPL8 (ribosomal protein L8)
- MRPL41 (mitochondrial ribosomal protein L41)
- EIF3K (eukaryotic translation initiation factor 3 subunit K)
- PSMB6 (proteasome 20S subunit beta 6)
- C12orf57 (chromosome 12 open reading frame 57)
- FBXW5 (F-box and WD repeat domain containing 5)
- LAMTOR4 (late endosomal/lysosomal adaptor, MAPK and MTOR activator 4)
- UXT (ubiquitously expressed prefoldin like chaperone)
- RPL35 (ribosomal protein L35)
- RPS19 (ribosomal protein S19)
- PAFAH1B3 (platelet activating factor acetylhydrolase 1b catalytic subunit 3)
- NDUFS6 (NADH:ubiquinone oxidoreductase subunit S6)
- C19orf33 (chromosome 19 open reading frame 33)
- MRPL52 (mitochondrial ribosomal protein L52)
- NDUFAF8 (NADH:ubiquinone oxidoreductase complex assembly factor 8)
- PITX1 (paired like homeodomain 1)
- MRPL20 (mitochondrial ribosomal protein L20)
- RPS3 (ribosomal protein S3)
- EEF1D (eukaryotic translation elongation factor 1 delta)
- RPL13A (ribosomal protein L13a)
- PHPT1 (phosphohistidine phosphatase 1)
- RPS18 (ribosomal protein S18)
- RPL18 (ribosomal protein L18)
- S100A2 (S100 calcium binding protein A2)
- CHCHD5 (coiled-coil-helix-coiled-coil-helix domain containing 5)
- GSTP1 (glutathione S-transferase pi 1)
- GPX1 (glutathione peroxidase 1)
- PSMA7 (proteasome 20S subunit alpha 7)
- MRPL55 (mitochondrial ribosomal protein L55)
- NDUFA11 (NADH:ubiquinone oxidoreductase subunit A11)
- TIMM10 (translocase of inner mitochondrial membrane 10)
- ELOB (elongin B)
- NNMT (nicotinamide N-methyltransferase)
- NME1-NME2 (NME1-NME2 readthrough)
- MRPL13 (mitochondrial ribosomal protein L13)
- UPP1 (uridine phosphorylase 1)
- RPL30 (ribosomal protein L30)
- CDK5R2 (cyclin dependent kinase 5 regulatory subunit 2)

Decreased expression (6):
SSH2 MTF2 SF3B6 BPTF NFKBIA UBR7

Link: https://pubchem.ncbi.nlm.nih.gov/compound/2270052
